Organism: Homo sapiens
Source: Enrichr library LINCS L1000 Chem Pert
Set type: genes differentially expressed after treatment with a drug or compound
Resource: https://clue.io/

Up-regulated or higher (111):
- CDKN1A (cyclin dependent kinase inhibitor 1A)
- H2BC5 (H2B clustered histone 5)
- IGFBP6 (insulin like growth factor binding protein 6)
- XIST (X inactive specific transcript)
- SPINK1 (serine peptidase inhibitor Kazal type 1)
- LGALS3BP (galectin 3 binding protein)
- CFB (complement factor B)
- SYBU (syntabulin)
- CRABP2 (cellular retinoic acid binding protein 2)
- GNAI1 (G protein subunit alpha i1)
- TNFSF10 (TNF superfamily member 10)
- CEACAM5 (CEA cell adhesion molecule 5)
- SERPINB3 (serpin family B member 3)
- ASS1 (argininosuccinate synthase 1)
- CD24 (CD24 molecule)
- ADGRG1 (adhesion G protein-coupled receptor G1)
- MME (membrane metalloendopeptidase)
- PGLS (6-phosphogluconolactonase)
- SPINT1 (serine peptidase inhibitor, Kunitz type 1)
- SLPI (secretory leukocyte peptidase inhibitor)
- SULF1 (sulfatase 1)
- PRAF2 (PRA1 domain family member 2)
- CCND1 (cyclin D1)
- PRR15L (proline rich 15 like)
- ANXA1 (annexin A1)
- SIRT3 (sirtuin 3)
- SPRR1A (small proline rich protein 1A)
- CFD (complement factor D)
- SPAG16 (sperm associated antigen 16)
- IFITM1 (interferon induced transmembrane protein 1)
- SCNN1A (sodium channel epithelial 1 subunit alpha)
- GSTP1 (glutathione S-transferase pi 1)
- H2BC12 (H2B clustered histone 12)
- KDM3A (lysine demethylase 3A)
- TPM1 (tropomyosin 1)
- PLAAT4 (phospholipase A and acyltransferase 4)
- TRIM29 (tripartite motif containing 29)
- KRT14 (keratin 14)
- IFIH1 (interferon induced with helicase C domain 1)
- H2AC6 (H2A clustered histone 6)
- S100A10 (S100 calcium binding protein A10)
- SERPINB2 (serpin family B member 2)
- IFITM3 (interferon induced transmembrane protein 3)
- ORAI3 (ORAI calcium release-activated calcium modulator 3)
- CLU (clusterin)
- RARRES1 (retinoic acid receptor responder 1)
- MYL9 (myosin light chain 9)
- IFIT3 (interferon induced protein with tetratricopeptide repeats 3)
- SPINK5 (serine peptidase inhibitor Kazal type 5)
- RGS1 (regulator of G protein signaling 1)
- ALDH1A1 (aldehyde dehydrogenase 1 family member A1)
- HERC6 (HECT and RLD domain containing E3 ubiquitin protein ligase family member 6)
- PPBP (pro-platelet basic protein)
- SCGB1A1 (secretoglobin family 1A member 1)
- KRT13 (keratin 13)
- SPATA20 (spermatogenesis associated 20)
- TAGLN2 (transgelin 2)
- PRDX2 (peroxiredoxin 2)
- CXADR (CXADR cell adhesion molecule)
- ALCAM (activated leukocyte cell adhesion molecule)
- SEL1L3 (SEL1L family member 3)
- SPRR3 (small proline rich protein 3)
- TUBA1A (tubulin alpha 1a)
- GCNT3 (glucosaminyl (N-acetyl) transferase 3, mucin type)
- P4HTM (prolyl 4-hydroxylase, transmembrane)
- TACSTD2 (tumor associated calcium signal transducer 2)
- PPL (periplakin)
- EFNA1 (ephrin A1)
- NOL3 (nucleolar protein 3)
- KRT19 (keratin 19)
- KRT6A (keratin 6A)
- HSPB8 (heat shock protein family B (small) member 8)
- BST2 (bone marrow stromal cell antigen 2)
- KRT15 (keratin 15)
- TSC22D3 (TSC22 domain family member 3)
- NUPR1 (nuclear protein 1, transcriptional regulator)
- TRIM22 (tripartite motif containing 22)
- CELF2 (CUGBP Elav-like family member 2)
- CRYBG1 (crystallin beta-gamma domain containing 1)
- CYP4B1 (cytochrome P450 family 4 subfamily B member 1)
- RARRES2 (retinoic acid receptor responder 2)
- CDH1 (cadherin 1)
- AHNAK2 (AHNAK nucleoprotein 2)
- TCTA (T cell leukemia translocation altered)
- RNF128 (ring finger protein 128)
- EFEMP1 (EGF-like fibulin extracellular matrix protein 1)
- SERPINB13 (serpin family B member 13)
- ISG15 (ISG15 ubiquitin like modifier)
- C3 (complement C3)
- MX1 (MX dynamin like GTPase 1)
- C1RL (complement C1r subcomponent like)
- NIPSNAP1 (nipsnap homolog 1)
- MUC1 (mucin 1, cell surface associated)
- CXCR4 (C-X-C motif chemokine receptor 4)
- HLA-B (major histocompatibility complex, class I, B)
- SPRR1B (small proline rich protein 1B)
- HPGD (15-hydroxyprostaglandin dehydrogenase)
- TP53 (tumor protein p53)
- ADAM28 (ADAM metallopeptidase domain 28)
- FBLN1 (fibulin 1)
- APOD (apolipoprotein D)
- CSTA (cystatin A)
- FN1 (fibronectin 1)
- AQP3 (aquaporin 3 (Gill blood group))
- IFI27 (interferon alpha inducible protein 27)
- PERP (p53 apoptosis effector related to PMP22)
- CAPN1 (calpain 1)
- GDF15 (growth differentiation factor 15)
- VCAN (versican)
- NDNF (neuron derived neurotrophic factor)
- SPP1 (secreted phosphoprotein 1)

Down-regulated or lower (47):
MAPKAPK3, SLC20A1, FZD7, EREG, GLIPR1, ATP1B1, CHIC2, CACYBP, PDGFRA, EIF5, HHEX, CYP1B1, SNAI2, GSTO1, UBR7, TMEM158, IGKV4-1, DUSP2, NPY, TDO2, CXCL3, HSPA1A, DBF4, HBEGF, BCHE,
PHLDA1, FXYD6, EGR1, ST18, PLEK2, LYN, HMGA2, SCG5, FOSL1, ANPEP, NRP1, EGR3, MAMLD1, EFNB2, IGHM, SPRY2, ITM2A, SLC5A6, SATB2, ANP32E, SDC2, ODC1

Gene set: LJP005 MCF10A 24H-radicicol-0.12
